Genes Up-Regulated In Expression In Striatum Of R6/2 HD Mice GSE62210
Homo sapiens, Enrichr library HDSigDB Human 2021

Study: GSE62210
Set type: gene signatures collected for Huntington's disease research
Resource: https://www.hdinhd.org/

Genes (82):
ABCA1, ABCA8, ADAMTS6, ADGRL2, ANKRD45, ANLN, ARID5B, ARL5A, ATAD2B, B2M, CAPRIN2, CEP192, CHUK, CKS2, CNTN6, CSMD3, CSPP1, ECE2, ENPP6, ETFBKMT, EYA1, GGH, GPR149, GREB1L, GUF1,
GULP1, H2AC4, H2AC8, HTR2C, IFIT1, IFIT1B, IFIT3, IFITM1, IFITM2, IFITM3, IRGM, LGALS3BP, LRRN3, LY96, MAPDA, MIR369, MIR376A1, MIR410, MIR543, MIR568, MYBL1, NFYA, NPR2, NSUN7, OASL2P,
PCDH20, PCDHB4, PDE4D, PMM2, POLR2A, RAB2B, RBBP8, RBM11, RNF213, RNPEP, RTP4, SFMBT2, SMC2, SOX11, STAT1, TAF4B, TCERG1, TET2, THAP2, TMC3, TRA2A, TSEN15, VIM, ZBTB20, ZNF107,
ZNF208, ZNF493, ZNF600, ZNF729, ZNF780A, ZNF91, ZNF99
